Organism: Homo sapiens
Source: Harmonizome dataset LINCS L1000 CMAP Chemical Perturbation Consensus Signatures
Set type: small molecule perturbation
Association: gene-small molecule associations by differential expression of gene following small molecule perturbation
Measurement: gene expression by L1000 assay

Increased expression (4):
NOS3, MT2A, ISOC1, PRKX

Decreased expression (3):
- IFNAR1 (interferon alpha and beta receptor subunit 1)
- RBM34 (RNA binding motif protein 34)
- RRP8 (ribosomal RNA processing 8)

Gene list: succinylsulfathiazole
